Organism: Homo sapiens
Source: Enrichr library LINCS L1000 Chem Pert
Set type: genes differentially expressed after treatment with a drug or compound
Resource: https://clue.io/

Up-regulated or higher (26):
- ENPP2 (ectonucleotide pyrophosphatase/phosphodiesterase 2)
- DNAJC12 (DnaJ heat shock protein family (Hsp40) member C12)
- FABP4 (fatty acid binding protein 4)
- SOX4 (SRY-box transcription factor 4)
- ARID5B (AT-rich interaction domain 5B)
- NR1D2 (nuclear receptor subfamily 1 group D member 2)
- RB1CC1 (RB1 inducible coiled-coil 1)
- GPER1 (G protein-coupled estrogen receptor 1)
- SFRP1 (secreted frizzled related protein 1)
- PNRC1 (proline rich nuclear receptor coactivator 1)
- SRPX (sushi repeat containing protein X-linked)
- ERBB3 (erb-b2 receptor tyrosine kinase 3)
- GABRP (gamma-aminobutyric acid type A receptor subunit pi)
- CXCL12 (C-X-C motif chemokine ligand 12)
- SVIL (supervillin)
- CDKN1B (cyclin dependent kinase inhibitor 1B)
- STS (steroid sulfatase)
- SAT1 (spermidine/spermine N1-acetyltransferase 1)
- ADD3 (adducin 3)
- SLC38A2 (solute carrier family 38 member 2)
- PMAIP1 (phorbol-12-myristate-13-acetate-induced protein 1)
- PDGFRA (platelet derived growth factor receptor alpha)
- TNFRSF21 (TNF receptor superfamily member 21)
- CILP (cartilage intermediate layer protein)
- CHIC2 (cysteine rich hydrophobic domain 2)
- FAM13A (family with sequence similarity 13 member A)

Down-regulated or lower (29):
- VCAM1 (vascular cell adhesion molecule 1)
- IGKV1-5 (immunoglobulin kappa variable 1-5)
- SPARC (secreted protein acidic and cysteine rich)
- DNAJB1 (DnaJ heat shock protein family (Hsp40) member B1)
- NKX3-1 (NK3 homeobox 1)
- FOSL1 (FOS like 1, AP-1 transcription factor subunit)
- TFF3 (trefoil factor 3)
- SFN (stratifin)
- TRAPPC3 (trafficking protein particle complex subunit 3)
- SPR (sepiapterin reductase)
- PI3 (peptidase inhibitor 3)
- HBEGF (heparin binding EGF like growth factor)
- UCHL1 (ubiquitin C-terminal hydrolase L1)
- ZNF91 (zinc finger protein 91)
- CD40 (CD40 molecule)
- HOXA10 (homeobox A10)
- SDC4 (syndecan 4)
- HSPA1A (heat shock protein family A (Hsp70) member 1A)
- CCND1 (cyclin D1)
- SLC4A4 (solute carrier family 4 member 4)
- CD24 (CD24 molecule)
- CDC25A (cell division cycle 25A)
- SH3BP4 (SH3 domain binding protein 4)
- EPHX1 (epoxide hydrolase 1)
- PDGFC (platelet derived growth factor C)
- SULF1 (sulfatase 1)
- ARG2 (arginase 2)
- PTPRN2 (protein tyrosine phosphatase receptor type N2)
- CCL5 (C-C motif chemokine ligand 5)

Gene list: LJP006 BT20 3H-torin-1-3.33
